# SLC27A3

Organism: Homo sapiens
Source: CM4AI KOLF21J CRISPRi Gene Perturbation Atlas, Harmonizome

Up-regulated genes (265):
FRAT1 PRSS36 NGF NCAPG2 MYMK CLCA1 SPRN EXT2 ESAM ADCY6 GDPD3 ENPP6 SPEGNB NFIA MCHR1 GFI1B CLDND2 ITIH2 EVPLL KCNH2 OR52A5 ACER1 ZMYND10 SAMD9 REP15
GPRC6A CEBPA DUOXA1 SNIP1 WDR64 CLEC4D MGAM CLEC1A CEP83 NPIPB9 EID3 SIGLEC15 TSSK1B CEP112 SLX1A ANKRD62 GLRA3 BANF2 BHLHA9 ZNF441 LRRIQ3 POU3F2 OR8D4 LGALS14 GREM1
OR2AJ1 LCN1 CCNB2 BMX MARCHF1 NOM1 CASTOR2 SERPINB2 LHX4 CLEC4G GPR149 SLC6A3 SPINK14 TNK1 TRIM74 KCNJ1 CCN3 TRPM8 SAMD7 HMX3 CLDN16 TBX15 POU4F1 PKP1 HEMK2
ATG4D TMEM254 TFAP2A MPIG6B IL2RA SLC22A16 GOLGA6B CYP2C8 ZNF225 DMP1 NANOS2 TPBG LY86 CTSS MKRN3 CYP1A1 APOH CA5A GYPB SLITRK1 SPEF1 SLC39A4 MR1 AP2M1 OR9Q1
MXI1 DRD5 VPS37C KCNQ5 NRGN GEM NLRP3 ADPRS CDK20 ZNF81 SMARCA5 SCIN KIF3A UBXN10 COLEC10 COL20A1 SUPT16H C1QTNF9B ATAD2 IGF1 CXorf65 ISLR2 GAPVD1 UST GET4
PCDHGA3 MPL CDR2 SIRPB1 TUBB2A OR4D9 GLIPR1L2 TACR2 QTGAL DUSP1 EHF ASPG DDX46 FAM3D GJA3 TPPP2 SPMIP1 SOSTDC1 ALDH3B2 GNL3 LRPPRC HMGB4 SERPINA11 GSTA5 FMO2
TMOD3 SLC4A9 HAPLN2 CZIB NKX2-5 ODAPH CACNA1S CD79B GABRR1 CLIP4 FKBP2 SCN10A ZNF674 PGAP1 ALDH3A1 ACTR10 LHFPL2 MICU3 HGFAC CACNG2 CRIP2 IRF7 C5orf52 PCDH7 GPX5
NTSR2 BATF TAS2R43 KIF24 TFEC HSD11B1 MGAM2 SCUBE1 TTLL13 NFU1 GPATCH11 YY1 FAM53C GOLGA8T CDHR5 RHOQ EFCC1 OR56A1 F11 P2RX2 SLC35D3 PEAK3 TSGA13 FAM167A ANKRD2
MAG COPZ2 PARD6G LEPROT CSF3R FRK TNP2 KCNA1 TYR SAA4 PRR20G LRRC46 BTBD10 OASL GJB1 F7 STRC ADAMTSL5 OR52P1 SHPK SLC6A17 HBB TMPRSS6 OXGR1 ZNF286A
GSR ZNF497 HOPX MAPK13 MAST2 MTFR1 FRMD1 CHRDL2 PSMA8 UNC45B HTR6 C9orf50 KLF2 CCL15 ASPHD2 ZNF407 KCNT1 PLPP1 THEMIS PAX6 DSPP THAP9 PAX5 NFATC3 RNASE6
GDI1 SLC2A2 LRRC63 SNRPF IL4I1 OR52E5 H2BC26 SLC30A10 TAAR8 NPIPB8 METTL5 AKAP11 RAD51AP2 TEX10 ZSCAN25
